Organism: Homo sapiens
Source: KEA3, L1000FWD kinase drug targets library
Content: genes that change under drugs that target the kinase (L1000)

Genes (469):
MKRN1, NQO1, CYP2A6, CAP2, GPM6A, HSD17B11, TRA2B, ACSM3, NCAPH, TXNIP, METRN, TPSB2, NPC2, PLBD1, SVIL, TPP1, NELL2, LITAF, GULP1, SUV39H1, TMSB15A, CEACAM6, DKC1, RFK, MLLT11,
CREBL2, MMP12, MLPH, KEAP1, AEBP1, HAT1, RBP1, DBI, DTL, MBNL1, PAN2, CEACAM5, MKI67, SEPTIN10, GPX2, FN1, FXR1, S100A8, PCK1, MTHFD1, FLRT2, SLC5A6, FABP4, DLX2, EAF2,
F3, TNNT1, MCM10, SLC35E2B, SPATS2L, S100P, SRSF7, DNAJC4, UBE3B, STC2, BRCA1, FEN1, LYRM1, PAIP1, SPINK1, ORC6, ADO, GPM6B, NID1, DALRD3, CENPA, IRAK1, CALML4, PINK1, GALNT10,
MELK, ALCAM, MAGEA12, PCMTD2, PMAIP1, KLF4, RRP7A, WDTC1, GLS, SIK1, SFN, IRS1, MT1M, EIF5, MGP, ABCA2, PTGS1, NNT, IDUA, PERP, ENPP1, FNBP1, CA2, KLHL24, CAT,
PROM1, CCNE2, THSD7A, F13A1, CPQ, MXRA5, ENPP4, HOPX, IVNS1ABP, RAN, PKP1, NIBAN1, IGF1R, PRDX1, RHOD, POLE2, DDX21, AMOTL2, NBL1, DDX17, BRD4, DDC, LEPR, TASP1, CCNI,
DAPK1, WDR19, SLC39A14, E2F8, RAD51, RRS1, RPP40, H2BC8, ZSCAN18, POU2AF1, RPL15, ECHDC3, GEM, IRF8, SPC25, IFT20, ELANE, MARCHF8, NT5DC2, EPRS1, TYMP, STATH, RALBP1, SCO2, GOLGA8B,
OPTN, BIN1, PF4, ZIC1, PLCB1, ME1, CALML5, RGS2, TAF10, LMO4, RPA2, USP1, PDCD4, RRM2, NAV2, RAC2, UMPS, CEACAM1, TPX2, FST, IFI16, CPD, CTSH, TRIM9, GOLGA8A,
PEG10, CENPN, EMC8, SLCO4A1, TCFL5, KANK1, MACROD1, IRS2, DECR1, BARD1, EXO1, EIF2S3, HES1, GAS6, OSBPL1A, GPX1, CKMT2, MCM6, YWHAE, INHBB, SPINT2, SELENOP, RAP1GAP, UCK2, HEBP1,
FABP5, LRP4, CEP68, MEF2C, GINS1, CALD1, MALL, ABAT, TUBB, DEFB1, PENK, RAB5B, DAP, ELOVL6, IL6R, HLA-DMA, CERS2, EGR1, ENO1, SRSF3, RARRES2, LIMCH1, YBX3, PSMD14, CHAC1,
CSDE1, CDC42, PCMT1, CAMLG, TCEA2, SNX10, RTN3, PNPLA4, LRP8, GSN, NDUFA2, PPBP, GPX4, RAB13, EPN2, DCTPP1, KIF18B, CDC25A, PDIA6, TCF7L2, PFDN5, AURKB, RAD51AP1, SHCBP1, FCGBP,
GAR1, MCM3, NEAT1, TYMS, ANP32E, AKR1C2, TPM2, TNS3, CDC6, PBX3, SURF1, S100A12, TMX1, RPS6KA2, AZGP1, POSTN, ANXA4, SARAF, CD38, MMD, HK2, MYL6B, HPRT1, WDR7, STAT1,
EIF5A, ST7, CDCA3, BPIFA1, HNRNPAB, CALM1, RGS1, RBM8A, SPTBN1, TTLL4, SCG5, RRP15, MCM2, UROS, LSM6, NEDD4L, SDF2L1, PI3, MAOA, FAR2, NIPSNAP2, GOLGA8H, PPAT, FXYD6, PLAC8,
ACKR3, OIP5, EIF2S1, OLFM4, CDKN1C, EPB41L4B, FOXO3, ALDH3B1, SEMA3C, MYBL2, S100A9, SEL1L3, DDX39A, RPL22, CDKN2C, MCM4, GPI, RPL31, ZFP36L2, AKR1C3, SH3BP4, VIM, SPATA20, SPOCK1, SEC22B,
MCM7, GABARAPL1, SECISBP2L, CKAP4, CD14, SNRPB, PLAAT3, TMEM47, AMIGO2, ASS1, ELAC2, SAT1, RAB40B, TLCD3A, MCM5, AREG, ENPP2, FUS, PDGFD, FOLR1, MACROH2A1, TIPIN, CDC42BPA, ARPP19, PIM1,
COL6A2, ID3, STK26, GSTM3, ID1, MUC5B, ENSA, CPB1, RANBP1, ARMCX2, PGAM1, PRUNE1, ZNF91, SCNN1A, KIF23, FASTKD5, BLM, PRKACB, HGSNAT, GLRX2, DPYSL2, PBX1, SLC25A12, RFC3, PGK1,
AUH, LMNB1, OGT, MINDY1, FTH1, AKT1, SYNCRIP, CCNA2, FERMT1, TM4SF1, EIF4B, RAB27A, RC3H2, COL5A2, TPSAB1, CITED2, BEX3, GOLT1B, TFPI2, NOP56, PTP4A2, WBP2, PHF20, BSG, MAGED2,
LUC7L3, GAS1, PIEZO2, STXBP1, TMBIM6, SPG11, VCAN, PHYH, UCHL5, FBXO5, WWC3, SRC, POLD4, CXCL14, CHP1, GINS3, DHFR, FNBP1L, RGS5, DNALI1, CRBN, YPEL5, FHIT, TMT1A, GAS7,
REEP5, CENPM, GBP2, NDFIP1, NME5, PBXIP1, TMEM158, FOXO4, GINS2, SCUBE2, LPAR6, PKM, RND3, LGALS8, SH3YL1, RAB4A, MAD2L1, EPAS1, NEFL, FLNB, AGT, CENPU, RBM47, EZH2, STMN1,
PAICS, CALCOCO1, ZC3H4, EID1, ACTC1, PNO1, BCHE, CEP55, ACSL3, ANXA5, PSMD12, C1RL, CCNG2, CTNND1, CDC45, NBR1, KIF15, UQCRB, CCDC86

Set: AKT1.CHEK1.GSK3B.LCK.MAPK1.MAPK11.MAPK12.MAPK14.MAPK8.MTOR.PIK3CA.PIK3CB.PIK3CD.PIK3CG.PLK1.PRKCA.PRKDC.ROCK1.RPS6KB1.SGK1 DOS024 VCAP 24H:BRD-K27305650:10
